Genomics Aida Coronary Artery GSE126198 1
Homo sapiens, Enrichr library RNAseq Automatic GEO Signatures Human

Study: GSE126198
Set type: genes differentially expressed between conditions of a GEO RNA-seq study

Up-regulated or higher (250):
A1BG, ABCA3, AC024560.3, AC244489.1, ACOT7, ADAMTS1, ADAMTSL4, ADTRP, AGPAT4, AHRR, ALDH1A3, AMOTL1, ANK3, ANKRD20A7P, ANO1, ANO4, ANPEP, APBA2, APOBEC3C, ARFGEF3, ARHGAP6, ATG16L2, ATP2B1, ATP6V0A4, BBX,
BEX4, BOC, C12orf75, C1orf21, C2CD2L, CA2, CAMK1D, CAMK4, CAMTA2, CCBE1, CCDC40, CCDC68, CCDC69, CCDC80, CCNL2, CCNO, CCZ1B, CD55, CD99, CDC25B, CELF2, CENPK, CFAP43, CHURC1, CLEC2B,
CLMP, CNST, COCH, COL4A6, COL6A1, COL6A2, COLEC12, CPEB2, CPNE7, CPXM2, CRACD, CRIP1, CRTAC1, CTSZ, CTTNBP2, CYP27C1, DBNDD2, DIPK1A, DMPK, DMRTA1, DNAJC12, DOCK11, EFHC1, EIF2S3B, EIF3FP3,
EML6, ENOSF1, ERBB2, ERBB4, ETV4, EXPH5, EZH1, FAM107A, FAR2, FAT1, FBN2, FGF14, FOXD2, FRAS1, FRMD4B, FYRD1, FZD1, GABBR1, GALNT8, GATD3, GLDC, GLT8D2, GNG2, GRK5, GSDMC,
GSTT1, GYPE, HAND2, HEATR5B, HSBP1, HSPA12B, IDS, IFITM2, IL13RA2, INO80C, INSIG2, IQGAP3, ITGA11, ITGA5, ITGBL1, IVNS1ABP, JMJD1C, KCNMA1, KHDC4, KIF16B, LAMA3, LAMA5, LCN6, LRCH4, LRRIQ1,
LTBP4, MARK1, MATCAP2, MBOAT2, MBP, MEGF10, MEIS1, METTL27, METTL3, MICA, MLF1, MME, MTCL3, MYADM, MYEF2, MYO16, NALF1, NGRN, NOVA1, NPL, NT5C, NTM, PAPPA2, PARD3B, PAX9,
PCDHGB4, PCDHGB5, PDLIM3, PIGT, PILRB, PITX1, PKD1P6, PKHD1L1, PLAC9, PLAG1, PLAT, PLEKHH2, PLEKHM1P1, PNISR, POMZP3, PPIL6, PPP1R12B, PRC1, PRKAA2, PRKG1, PRPH2, PRRX1, PRSS3, PTHLH, PTPRN2,
PWP2, RAB15, RAP1GAP2, RASL10A, RBPMS, RCN1P2, RGS11, RNF2P1, RORA, RP11-298A10.2, RP11-415I12.2, RP11-632K20.7, RP11-673E1.3, RP11-766F14.2, RPL13P12, RPS2P55, RSRP1, SEMA3A, SENP7, SIX1, SLC12A8, SLC35A1, SLC6A15, SLC9A3, SMOC2,
SOX21, SRGAP2B, SRGAP2D, ST8SIA6, STARD13, STK32C, SUGP2, TBC1D3E, TBX20, TCF15, TDRKH, TENT5C, TERT, THBS3, TMEM156, TNFRSF19, TNFSF8, TRAPPC2, TRIM24, TRIM52, TRPC1, TRPS1, TRPV2, TTC32, TTLL7,
TXLNG, UBXN11, UCHL1, UHRF2, ULK4, USP13, VWDE, WASH7P, YAP1, ZDHHC17, ZFC3H1, ZFP28, ZFX, ZIC1, ZIC4, ZNF219, ZNF385D, ZNF512, ZNF736, ZNF804A, ZNF83, ZRANB2, ZRSR2, ZSCAN18, ZYG11A

Down-regulated or lower (250):
AADAT, AC004057.1, AC009336.19, ACSF2, ADAMTS12, AL589743.1, ALDH1L2, ALPK3, AMOT, ANKRD1, ANKRD2, APOD, ARHGAP25, ARHGEF10L, ARHGEF25, ARMCX2, ARMCX4, ARRDC4, ASAH1, BCL9, BMS1P11, C1DP1, C1orf54, C8orf88, CA12,
CADM3, CARD11, CCDC120, CCND2, CDKN2A, CFH, CFI, CH507-9B2.3, CH507-9B2.5, CLDN11, CLDN5, CLIP3, CLTCL1, COL1A1, COL1A2, COL3A1, CPQ, CPS1, CRISPLD1, CTD-2026D20.3, CYBA, CYGB, DCAF12L1, DDX3Y, DHRS9,
DMD, DOCK8, DPP4, DPYSL4, DTX3, DUSP23, EEF1A1P11, EFEMP1, EFNB3, EIF1AY, ELAPOR2, EMB, ENPP4, EPB41L3, ETHE1, F8A3, FBLN5, FBXO25, FH, FKBP10, FLRT2, FOXG1, FSTL5, FZD8, GAA,
GABRE, GAL3ST4, GALNT1, GALNT14, GALNT5, GAS6, GIMAP4, GRK3, GSTM1, GSTO2, GSTT2B, GYPC, H4C11, HOXA10, HOXA11, HOXA5, HOXA7, HOXA9, HOXB7, HOXD1, HOXD3, HOXD4, HOXD8, HOXD9, HPS1,
HSF2BP, HSPB8, IGF1R, IGF2BP1, IGFBP7, IKBIP, IL33R, ISOC2, ITM2A, ITM2C, KCTD14, KDELR3, KDM5D, KHDRBS3, KIF26A, KLHL13, KRT10-AS1, LAMA2, LANCL3, LAPTM4B, LAPTM5, LCP1, LIN7A, LOXL1, LRMDA,
LRP3, LRPAP1, LRRC4B, MAGED1, MAGED2, MAGED4, MAGED4B, MAP10, MBTPS1, MFGE8, MGMT, MICU3, MMP1, MOV10L1, MPP2, MRC2, MT1A, MT1L, MT1M, MTRNR2L12, MTRNR2L8, NBEAP3, NBPF3, NDN, NEFH,
NEFM, NFATC4, NINL, NKX2-5, NLGN4Y, NPFFR2, NPIPB15, NRN1, ODAD2, OPN3, OVCH1, PCDH10, PCDHB15, PDPR, PHLDB3, PKP2, PLPP7, PLXND1, PNKD, PNPLA4, PRKCQ, PRKY, PTK7, PTPRS, PTPRU,
RAB34, RASAL3, RASGRF2, RHOD, RP11-157G21.2, RP11-15H20.8, RP11-53M11.5, RPL38, RPL7AP28, RPS26, RPS4Y1, RPS9, SAMSN1, SCG5, SCML1, SELENBP1, SERINC2, SERPINA5, SH3RF2, SHC2, SKAP2, SLC17A9, SLC25A13, SLC2A10, SLC38A5,
SLC49A3, SMPDL3A, SPATA20, SPMIP4, SULF1, SULT1C4, SUSD1, TANC2, TBX3, TCEAL7, TDRP, TEKT4P2, TMC6, TMED3, TNFRSF1B, TP53I3, TRAF4, TRBC2, TRO, TSPYL5, TTC3P1, TUSC3, TXLNGY, TXNDC5, TYW1B,
UNC5C, USP9Y, UTS2, UTY, VAX2, VSIG1, WASF3, WHR1B, WT1, XKR6, XRRA1, XYLT1, ZBED10P, ZC4H2, ZFY, ZNF253, ZNF43, ZNF486, ZNF525, ZNF610, ZNF626, ZNF711, ZNF737, ZNF880, ZSCAN12
